Gene list: BRD-K04546108_-666_MCF7_24.0_h_10.0_um
Species: Homo sapiens
Database: Harmonizome dataset LINCS L1000 CMAP Signatures of Differentially Expressed Genes for Small Molecules
Set type: small molecule perturbation
Association: gene-small molecule associations by differential expression of gene following small molecule perturbation
Measurement: gene expression by L1000 assay

Increased expression (145):
1060P11.3, A2M, ABCB1, ACKR3, ADM, ADORA2B, ALB, ANXA1, APLP1, AREG, ARHGEF18, ARPP19, ASPN, ATG12, ATP1B1, ATP2B1, ATP6V0D1, AUTS2, BCAT1, BCL11A, BCL2L1, BIRC3, BRD4, BTG3, C1orf115,
CA2, CAB39, CALML5, CAT, CAV1, CAVIN1, CCL20, CD163, CD59, CD9, CDC42BPA, CDKN1A, CSNK2A2, CSTA, CXADR, DDIT4, DEGS1, DHRS7, DPT, DUSP1, DUSP4, DUSP7, EGR1, EIF5A, EMP1,
EOGT, EPAS1, EREG, F2RL1, FABP4, FAM3C, FBXO28, FGFR1, FHL1, FLI1, FN1, FNTA, GADD45A, GPM6B, H2AC6, H2BC21, HBB, HECA, HOPX, IER5, IFI27, IFNGR1, IGFBP3, IGFBP7, IL7R,
INSR, IPO13, ITGAV, JAG1, KIF3B, KLF10, KLF6, KRT23, LPAR1, LPGAT1, LPIN1, MAP1B, MGLL, MMD, MMP7, NELL2, NTRK2, PCK1, PHF20, PIK3R3, PLEKHA1, PLIN2, PLPBP, PLPP3, PLXNA1,
PRNP, PTHLH, RBM6, RBP4, RFTN1, RGCC, RIOK3, RNASE1, RND3, ROCK2, RTN1, RYBP, S100A7, S100A8, SAT1, SDC4, SELENOP, SEMA4C, SERPINB7, SGCB, SH3GLB1, SLC30A1, SLC6A8, SMAD3, SNX6,
STAB1, STX1A, SWAP70, SYBU, SYNE3, TF, THBS2, TMEM45A, TOB1, TRIM2, TSC22D3, TUBB2A, TWIST1, VCL, VTCN1, WDR47, WIPF2, ZBTB18, ZFP36L2, ZNF264

Decreased expression (180):
HAUS4, C6orf120, CDK4, MATN2, U2SURP, STMN1, APRT, EIF4B, TOP2A, MRPL3, TMPO, TTK, ETFB, ABHD11, MRPS16, MUC1, BIRC5, ORMDL2, SKIC8, LMNB1, CCNF, CCNA2, SDR39U1, UBE2C, ZWILCH,
TAF10, NDC80, SLC25A11, SORD, KIF14, EFCAB11, IMPDH2, OXLD1, CENPS, MRPL23, RER1, WDR6, DCXR, MRPL20, MRPL40, PCYOX1L, PAN2, TACC3, CNPY2, IGFBP5, BCCIP, TRMT5, KIF23, MRPS33, MAD2L1,
TYMS, LSM4, CDKN2C, LOX, AURKA, PAFAH1B3, BAG2, COMMD4, SRSF3, PDCD2, PLK1, TOX3, STAMBP, APOBEC3B, GFRA1, DHFR, PEX10, RFC5, NIPSNAP1, FAM216A, H2AZ1, PNKP, TRIP13, LSS, ZWINT,
SRSF7, CXCL12, SVIL, NR1D2, AKR7A2, COL5A1, PSMB10, UBE2S, CENPM, S100A6, HMGB2, SPINK4, SPC25, NUPR1, SNAPC5, STAT1, NPM1, BUB1, DDX17, DLGAP5, MRPL12, PIGO, AGR2, CCNB2, ABCB6,
AMDHD2, DEPDC1, ALG8, ALG6, PRMT5, MRPS28, RUVBL1, LRP10, RRM1, CDC25B, TMCO6, PBK, POLE2, RPA3, KIF20A, EMG1, HMMR, GCAT, NDUFAF3, IGLV2-23, CDC20, SLC39A4, IMPA2, HSPB8, DZIP3,
PCCB, PPA2, NCAPG, HSD17B8, TRPM4, PSMD4, ORC3, SPDL1, CENPA, SLC37A4, APEX1, PCP4, PER3, UCP2, HMGN2, GSTZ1, ADSL, RNASEH2A, MRPS7, NEFH, LAPTM4B, CDKN3, IRX5, NUDT6, PTGES2,
ASPM, SLIRP, MYCBP, PIGP, PCLAF, CYP1B1, H2AZ2, DNPH1, PRC1, TMEM134, PITX1, NHP2, RBKS, SMC4, SPINT2, GCDH, CLDN3, TP53, STRA13, CEP55, DMAC2L, NQO2, PRIM1, CIRBP, B9D1,
PCNA, PTTG1, GINS2, POP5, GALE
